Organism: Homo sapiens
Source: Enrichr library LINCS L1000 Chem Pert
Set type: genes differentially expressed after treatment with a drug or compound
Resource: https://clue.io/

Up-regulated or higher (90):
ABCA1, ABCC3, ACTL8, AKR7A2, ALMS1, ANGEL2, ANK2, AQP1, ATP2C1, AVEN, BCL7C, C1orf116, CAPN10, CCDC144A, CCND2, CDKN2A, CFH, CLASP2, COPZ2, CRH, CRYZ, CS, CTTN, CYP4F11, DAB2,
DST, DTNA, DYRK2, EI24, ELP4, ENDOU, ETV2, EXOG, FOXM1, FRS2, GHR, GMFB, HACD3, HAVCR1, HNRNPA3, IDH3B, IFT74, IGF1R, IL16, IREB2, IRF1, ITGA8, KAZN, KCNJ12, KDM4A,
LHX1, MAP1A, MAP2K2, MEIS3P1, MIF, MT1G, MTMR7, NBR1, NCR3, NR4A1, NSG2, ODR4, OGFOD1, P4HA2, PLPBP, PNP, PPFIBP2, PPIA, PPIG, PPP2R5D, RAD50, SERPINA6, SLC35B1, SPAG7, SYNGR3,
SYNRG, TAF1A, TAF9B, TALDO1, TANC2, TBC1D1, TCTA, TDRD3, TLE6, USP14, ZNF783, ZNHIT2, ZWINT, ZXDB, ZXDC

Down-regulated or lower (113):
AASDHPPT, ABHD2, ACTB, ADAM5, ADGRB1, AFF1, AGXT, ALDH6A1, ALOX12, AMACR, AMBRA1, AMD1, ANKLE2, ANKRD12, ANKRD2, ANXA3, APC2, ARIH2, ARRB2, ASB1, ASB8, ASNS, ATP2A3, ATP6V1D, BABAM2,
BAHD1, BCAR3, BCL6, BCLAF1, CD7, CD86, CDC16, CDC6, CDH18, CELA2B, CEP135, CES3, CHAT, CHD3, CHEK1, CHRNG, CISD1, CLDN15, CLEC16A, CLPP, CPS1, CXCL1, CYP1A1, CYP51A1, DAXX,
DDOST, DDR1, DDX18, DEGS1, DHRS2, DHX16, DMWD, DNAAF2, DNAJC4, DSCC1, DTX3, DUSP3, EPB41L1, EPOR, ERG, FOLH1, FRZB, GFI1B, GNAS, GNPDA1, GPR161, GPR65, GPX7, GUCY1A2, HEMK1,
HLA-DMA, HLF, HLTF, HROB, IGFBP3, IL1B, JMJD6, JMJD7, LAGE3, LSR, MAP1LC3B, MNAT1, MTCL1, MYL9, NALF2, ODAD2, PAX8, PIP4K2B, PODNL1, PSME2, RAB3GAP1, RECK, RPN1, RPS6, SATB1,
SLC14A2, STAT5B, TACC2, TCERG1, TFDP1, TNIP1, TOP2A, TOX4, TPM1, TRAPPC6A, UBE3C, WASHC3, WIPF2

Gene list: CPC014 MCF7 24H-BRD-K64857848-10.0
